Organism: Mus musculus
Source: Enrichr library Microbe Perturbations from GEO
Set type: genes differentially expressed after infection
Resource: http://www.ncbi.nlm.nih.gov/geo/

Up-regulated or higher (307):
Aco2 Actb Adgrl1 Amph Ank3 Ap3d1 Aplp1 Aplp2 Apoe App Arc Arf3 Arhgap21 Astn1 Atp1a2 Atp1b1 Atp2a2 Atp2b2 Atp5f1d Atp6ap2 Atp6v0c Atp6v0e2 Atp6v1g2 Basp1 BC094435
Bex1 Bex2 Bex3 Bptf Cacnb3 Cadps2 Calb1 Calm1 Calm2 Camkk2 Camkv Cap2 Cbx6 Ccn3 Cdc42bpa Cdk16 Celf4 Chchd10 Chchd2 Chgb Chn1 Ckap5 Clk1 Clstn1 Clu
Cmip Cntn1 Copg2os2 Cox6a1 Cox6b1 Cox6c Cpe Cplx1 Cplx2 Cpne6 Ctnnd2 Rtl8a Cyfip2 Cyp46a1 Gatd3a Dab2ip Dctn1 Dctn6 Ddx3x Dgkz Dmtn Dnaja1 Dner Dnm1 Dpp6
Dusp1 Dync1h1 Dynll1 Edf1 Eef1a2 Egr1 Eif3c Eif4g2 Eif4h Emc2 Enc1 Ero1a Fabp7 Fam81a Fasn Fbxw7 Fkbp3 Fos Gaa Gabra1 Gad1 Gap43 Gapdh Gh Gm11702
Gm11847 Gm12508 Gm16374 Ubb-ps GM19420 GM19558 Gm4076 Gm6788 Gnas Gng3 Gprasp1 Gria2 H2bc13 Hba-a2 Hbb-b1 Hk1 Hmgcs1 Hnrnpa3 Hnrnph1 Hnrnph2 Hnrnpu Hp1bp3 Hpca Hsp90aa1 Hsp90ab1
Hsp90b1 Hspa8 Hspd1 Hsph1 Ina Ints6 Ipo7 Itpr1 Kalrn Kcna1 Kcnma1 Kif3c Kifc2 Klc1 Klf9 Kmt2e Ktn1 Larp1 LOC100503055 Lrp1 Ly6h Lynx1 Macf1 Map2k1 Map7d1
Mapk10 Mast3 Matr3 Mdh1 Mef2c Meg3 Mink1 Morf4l2 Mprip Mt1 Mycbp2 Myo5a Nap1l5 Nbea Ncdn Nckap1 Ncoa1 Ncor1 Ndn Ndrg4 Ndufa5 Nefh Nefl Nefm Ngef
Nlgn2 Nptn Npy Nr4a1 Nrcam Nrgn Nsf Nsmf Ntm Olfm1 Osbpl1a Oxr1 Pacsin1 Pak1 Pclo Pcp4 Pcsk1n Pde2a Pebp1 Peg3 Phlpp1 Pink1 Pld3 Plp1 Plpp3
Plppr4 Ppp2r1a Ppp3ca Prkar1b Prkcb Prkce Prkcg Prpf8 Prrc2a Psap Psd3 Ptk2b Ptprz1 Purb R3hdm1 Rab15 Rab6b Rap1gds1 Rasgrf1 Rbfox1 Rgs4 Rgs8 Rnf157 Rpl23 Rpl31-ps12
Rpl31-ps17 Rpl4 Rps29 Rrp1 Rsrp1 Rtn1 Rtn4 Sash1 Sbk1 Scamp1 Scg2 Scg3 Scn1b Scn2a Sec62 Septin3 Septin5 Septin7 Sez6l2 Sfr1 Sh3gl2 Shank3 Slc12a5 Slc22a17 Slc24a3
Slc25a23 Slc25a3 Slc38a1 Slc4a10 Sltm Snap25 Snap91 Snca Snhg11 Snrpn Sorl1 Sparc Sparcl1 Spock2 Sptan1 Sptbn1 Sptbn2 Srgap3 Srsf5 Sst Stmn1 Stmn2 Stmn4 Stxbp1 Sucla2
Supt5 Syn1 Syne1 Syt1 Syt11 Tceal3 Tfg Thra Thy1 Timp2 Tjp1 Tma7 Tmem132a Tmsb4x Tob1 Tpi1 Trim32 Tspyl4 Ttc3 Ttr Tubb2a Uba52 Ubc Ubr5 Uqcrb
Wasf1 Wfs1 Ypel3 Ywhab Ywhae Zmynd8 Zrsr2-ps1

Down-regulated or lower (293):
Rps24, Eif3i, Pdlim2, Rpl27, Ptma, Timm13, Rps26, Nnat, Rps14, Ranbp1, Il33, Selenof, Rps19, Rps25, Psmb6, Psma3, Eif3e, Necap1, Rpl24, Cnih1, Pfdn5, Rpl36, Uqcrfs1, Atp1b3, Ndufb7,
Drap1, Cep20, Sdhd, Arln, Gm10269, Trf, Gstm5, Itm2c, 1110004F10Rik, Eef1a1, Rpl17-ps9, Eef1g, Fis1, Fnta, Gm10221, Atp5me, B2m, Eif3k, Itm2b, Naca, Cd9, Rpl3, Rps7, Actr2, Rps3,
Fau, Rpl15, Qdpr, Psmd14, Gabarap, Rps18-ps6, Ptgds, Ndufb4, Rpl7a, Plekhb2, Chchd2l2, Coxfa4, Rpl14, Selenok, Tspan2, S100a16, Ppp1ca, Cd81, Spcs2, Ndufb8, Hsd11b1, Rps3a1, Rack1, Pla2g7, Eef1e1,
Rpl14-ps1, Rps27a, Atp5mf, Rps15, Rpl37a, Pllp, Hint1, Atp5pd, Cnbp, Emg1, Vmp1, Spin1, Hmgn2-ps1, Gm8225, Rpl38, Hexb, Gpx4, Map1lc3a, Pvalb, Rplp0, Rplp1, Hopx, Coa3, Hax1, Rplp2,
H3f5, Vtn, Stmn3, Rnf130, Rpl7, Golga7, Sdhc, Tmem160, Rac1, Rpl28, Nrsn1, Rpl36a, Pcbp2, Rbbp4, Rpl35a, Ndufv2, Gm10268, Cdc42, Rpsa, Psmc5, Ca2, Fabp5, Gabarapl1, H3f3b, Gpx1,
Evi2a, Ywhah, Hpf1, Use1, Rpl22l1, Cryab, Ccni, Oaz1, Rpl18, Atp5f1e, Cox5b, Ndufs3, Prxl2b, Eif4a2, Atraid, Rps5, Eif2s3x, Cldn11, Plekhb1, Mrps34, Csrp1, LOC100503721, Agt, Psmb4, Ndufa13,
Rps15a, Bcap31, Tmem147, Atp5f1b, Rps12, Ndufb9, LOC100048552, Gatm, Aurkaip1, LOC630855, Naxe, Cryzl1, Rpl36al, Prkar1a, Laptm4a, Mal, Gm12191, Atp5mj, Rpl13a, Ndufv1, Fth1, Mbp, Rbm3, Eif5a, Rps21,
Anxa5, Rpl5, Rpl13, Rpl8, Hprt1, Tsc22d4, Rpl10, Rhoa, Gnai1, Psmb3, Sar1b, Rps27rt, Ssr3, Rpl10a, BC031181, Gpr37, Rnf13, Eef1b2, Dbndd2, Glul, Selenop, Ckb, Taldo1, Rpl34, Rps10,
Ostc, Uqcr11, Rab33b, Prdx6, Snf8, Slc16a1, Vamp1, Bnip3, H3f3a, Ctss, Oaz1-ps, Tspan3, Rab18, Npc2, Rpl11, Rps16-ps2, Cox7a2l, C1qa, Cox4i1, Bsg, Prdx1, Pfn1, Atp5f1a, Nrep, Mpc1,
Gm13363, Rabac1, Rbx1, Atp6v0b, Itm2a, Sec61g, Actg1, Gm12481, Rpl26, Smdt1, Arl6ip1, Akr1a1, Sptssa, Mrpl30, Ndufa9, Atp5mc3, Rps23, Pfdn2, Skp1, Rps9, Rps8, Xbp1, Gm5805, Rpl27a, Tecr,
Ube2n, Sec11c, Uqcrh, Cops9, Paip2, Rpl19, Rps2, Ndufa2, Ufc1, Gabra6, Sdhb, Uqcrc1, Rnd2, Sult4a1, Rps4x, Eif4a1, Rheb, Atp5po, Esd, Cst3, Gabarapl2, Rnaset2a, Timm23, Rps11, Rhob,
Myl6, Rpl12, Rps6-ps4, Ndufa11, Prdx5, Rpl9, Ndufb10, Tagln3, Apod, Atp5f1c, Snu13, Mgst3, Tm2d3, Rcn2, Ube2d3, Rpl17-ps10, Rpl39, Gpr37l1

Gene set: Plasmodium berghei ANKA_mouse_brain (C57/B6 mice)_GDS3145_microbe:193
Study: GDS3145
